Gene list: Prestwick-1084-6125
Species: Homo sapiens
Database: Harmonizome dataset CMAP Signatures of Differentially Expressed Genes for Small Molecules
Set type: small molecule perturbation
Association: gene-small molecule associations by differential expression of gene following small molecule perturbation
Measurement: gene expression by microarray

Increased expression (99):
- SLC1A3 (solute carrier family 1 member 3)
- IL13 (interleukin 13)
- B4GALT1 (beta-1,4-galactosyltransferase 1)
- MC3R (melanocortin 3 receptor)
- IFT27 (intraflagellar transport 27)
- CD226 (CD226 molecule)
- DUSP7 (dual specificity phosphatase 7)
- APOE (apolipoprotein E)
- SH2D1A (SH2 domain containing 1A)
- BPHL (biphenyl hydrolase like)
- PDE7B (phosphodiesterase 7B)
- MAPK8 (mitogen-activated protein kinase 8)
- TMC7 (transmembrane channel like 7)
- CBFA2T2 (CBFA2/RUNX1 partner transcriptional co-repressor 2)
- SLC12A4 (solute carrier family 12 member 4)
- GNRH2 (gonadotropin releasing hormone 2)
- SLC48A1 (solute carrier family 48 member 1)
- LINC00574 (long independently transcribed non-coding RNA 574)
- LAMA5 (laminin subunit alpha 5)
- PLAAT2 (phospholipase A and acyltransferase 2)
- DOCK6 (dedicator of cytokinesis 6)
- CD3E (CD3 epsilon subunit of T-cell receptor complex)
- ICOSLG (inducible T cell costimulator ligand)
- HEYL (hes related family bHLH transcription factor with YRPW motif like)
- SPHK2 (sphingosine kinase 2)
- IL20RA (interleukin 20 receptor subunit alpha)
- EXTL3 (exostosin like glycosyltransferase 3)
- KLK1 (kallikrein 1)
- JADE2 (jade family PHD finger 2)
- MNMIP1 (manchette microtubule inner protein 1)
- IFNG (interferon gamma)
- H2AC18 (H2A clustered histone 18)
- EFEMP2 (EGF-like fibulin extracellular matrix protein 2)
- TMCC1 (transmembrane and coiled-coil domain family 1)
- CPN2 (carboxypeptidase N subunit 2)
- ABCG1 (ATP binding cassette subfamily G member 1)
- ANKRD1 (ankyrin repeat domain 1)
- GUCY2F (guanylate cyclase 2F, retinal)
- TG (thyroglobulin)
- PREX2 (phosphatidylinositol-3,4,5-trisphosphate dependent Rac exchange factor 2)
- BIN1 (bridging integrator 1)
- CYP2C9 (cytochrome P450 family 2 subfamily C member 9)
- ZNF385D (zinc finger protein 385D)
- RELN (reelin)
- NES (nestin)
- CACNG4 (calcium voltage-gated channel auxiliary subunit gamma 4)
- DEFB1 (defensin beta 1)
- LAMB4 (laminin subunit beta 4)
- MOXD1 (monooxygenase DBH like 1)
- SV2B (synaptic vesicle glycoprotein 2B)
- SPOCK2 (SPARC (osteonectin), cwcv and kazal like domains proteoglycan 2)
- HOXB5 (homeobox B5)
- RGS4 (regulator of G protein signaling 4)
- SCARA3 (scavenger receptor class A member 3)
- CYP19A1 (cytochrome P450 family 19 subfamily A member 1)
- H2AC15 (H2A clustered histone 15)
- DOCK1 (dedicator of cytokinesis 1)
- DOCK9 (dedicator of cytokinesis 9)
- MMP19 (matrix metallopeptidase 19)
- KRT8P12 (keratin 8 pseudogene 12)
- PRKCH (protein kinase C eta)
- ADAM5 (ADAM metallopeptidase domain 5 (pseudogene))
- HRG (histidine rich glycoprotein)
- GPT (glutamic--pyruvic transaminase)
- RIMS3 (regulating synaptic membrane exocytosis 3)
- PIN1P1 (peptidylprolyl cis/trans isomerase, NIMA-interacting 1 pseudogene 1)
- MAN1A2 (mannosidase alpha class 1A member 2)
- APOC1 (apolipoprotein C1)
- PDK4 (pyruvate dehydrogenase kinase 4)
- RARG (retinoic acid receptor gamma)
- PDE4DIP (phosphodiesterase 4D interacting protein)
- GRIA3 (glutamate ionotropic receptor AMPA type subunit 3)
- MLH3 (mutL homolog 3)
- ARFGEF2 (ARF guanine nucleotide exchange factor 2)
- OLFML2B (olfactomedin like 2B)
- NRCAM (neuronal cell adhesion molecule)
- CAV2 (caveolin 2)
- CACNA1I (calcium voltage-gated channel subunit alpha1 I)
- MXD4 (MAX dimerization protein 4)
- CRYAA (crystallin alpha A)
- MADCAM1 (mucosal vascular addressin cell adhesion molecule 1)
- NAG18
- TNFRSF11B (TNF receptor superfamily member 11b)
- H2BC11 (H2B clustered histone 11)
- ANK2 (ankyrin 2)
- PTGER4 (prostaglandin E receptor 4)
- TSHR (thyroid stimulating hormone receptor)
- CLUL1 (clusterin like 1)
- ACTL8 (actin like 8)
- ARR3 (arrestin 3)
- PLXDC1 (plexin domain containing 1)
- CD28 (CD28 molecule)
- SPRR1A (small proline rich protein 1A)
- CSPG4 (chondroitin sulfate proteoglycan 4)
- DNAJC4 (DnaJ heat shock protein family (Hsp40) member C4)
- GH1 (growth hormone 1)
- MTMR3 (myotubularin related protein 3)
- TANC2 (tetratricopeptide repeat, ankyrin repeat and coiled-coil containing 2)
- MYL10 (myosin light chain 10)

Decreased expression (98):
- A1CF (APOBEC1 complementation factor)
- ABCC6 (ATP binding cassette subfamily C member 6)
- ABHD18 (abhydrolase domain containing 18)
- ACOX2 (acyl-CoA oxidase 2)
- ACP3 (acid phosphatase 3)
- ANKFY1 (ankyrin repeat and FYVE domain containing 1)
- APOBEC1 (apolipoprotein B mRNA editing enzyme catalytic subunit 1)
- ASGR2 (asialoglycoprotein receptor 2)
- ASPN (asporin)
- BACE1 (beta-secretase 1)
- BGLAP (bone gamma-carboxyglutamate protein)
- CAMKMT (calmodulin-lysine N-methyltransferase)
- CBX7 (chromobox 7)
- CDR2L (cerebellar degeneration related protein 2 like)
- CEP72 (centrosomal protein 72)
- CHM (CHM Rab escort protein)
- CHMP7 (charged multivesicular body protein 7)
- CLEC4E (C-type lectin domain family 4 member E)
- CRABP2 (cellular retinoic acid binding protein 2)
- CSF3R (colony stimulating factor 3 receptor)
- CTSG (cathepsin G)
- CTSO (cathepsin O)
- CWF19L1 (CWF19 like cell cycle control factor 1)
- CYP2R1 (cytochrome P450 family 2 subfamily R member 1)
- DCAF17 (DDB1 and CUL4 associated factor 17)
- DNAJC1 (DnaJ heat shock protein family (Hsp40) member C1)
- ELP6 (elongator acetyltransferase complex subunit 6)
- ENO2 (enolase 2)
- EYA3 (EYA transcriptional coactivator and phosphatase 3)
- FAM50B (family with sequence similarity 50 member B)
- FAM86C1P (family with sequence similarity 86 member C1, pseudogene)
- FEM1C (fem-1 homolog C)
- GABRA4 (gamma-aminobutyric acid type A receptor subunit alpha4)
- GABRR2 (gamma-aminobutyric acid type A receptor subunit rho2)
- GEMIN8 (gem nuclear organelle associated protein 8)
- GK3 (glycerol kinase 3)
- GPX2 (glutathione peroxidase 2)
- GTF2A1 (general transcription factor IIA subunit 1)
- H3C10 (H3 clustered histone 10)
- H4C1 (H4 clustered histone 1)
- HCAR3 (hydroxycarboxylic acid receptor 3)
- HERC3 (HECT and RLD domain containing E3 ubiquitin protein ligase 3)
- HP (haptoglobin)
- HYAL2 (hyaluronidase 2)
- HYAL3 (hyaluronidase 3)
- HYMAI (hydatidiform mole associated and imprinted)
- IDI2-AS1 (IDI2 antisense RNA 1)
- IFT56 (intraflagellar transport 56)
- KCNMB3 (potassium calcium-activated channel subfamily M regulatory beta subunit 3)
- KIF17 (kinesin family member 17)
- KIFC1 (kinesin family member C1)
- LIG4 (DNA ligase 4)
- LOC730101 (uncharacterized LOC730101)
- LRRK1 (leucine rich repeat kinase 1)
- MAGEF1 (MAGE family member F1)
- MDM4 (MDM4 regulator of p53)
- MTERF4 (mitochondrial transcription termination factor 4)
- MUL1 (mitochondrial E3 ubiquitin protein ligase 1)
- NEAT1 (nuclear paraspeckle assembly transcript 1)
- NFKBIL1 (NFKB inhibitor like 1)
- NOD2 (nucleotide binding oligomerization domain containing 2)
- NSMF (NMDA receptor synaptonuclear signaling and neuronal migration factor)
- NSUN6 (NOP2/Sun RNA methyltransferase 6)
- P2RY6 (pyrimidinergic receptor P2Y6)
- PARP12 (poly(ADP-ribose) polymerase family member 12)
- PDGFD (platelet derived growth factor D)
- PLCB3 (phospholipase C beta 3)
- PPARG (peroxisome proliferator activated receptor gamma)
- PYGB (glycogen phosphorylase B)
- RAB23 (RAB23, member RAS oncogene family)
- RNF144A (ring finger protein 144A)
- RPL13P5 (ribosomal protein L13 pseudogene 5)
- SCGB2A2 (secretoglobin family 2A member 2)
- SCUBE3 (signal peptide, CUB domain and EGF like domain containing 3)
- SCYL2 (SCY1 like pseudokinase 2)
- SERGEF (secretion regulating guanine nucleotide exchange factor)
- SERPINI2 (serpin family I member 2)
- SGCE (sarcoglycan epsilon)
- SIGLEC9 (sialic acid binding Ig like lectin 9)
- SNX16 (sorting nexin 16)
- SPACA9 (sperm acrosome associated 9)
- SPATA20 (spermatogenesis associated 20)
- SULT1B1 (sulfotransferase family 1B member 1)
- TAS2R10 (taste 2 receptor member 10)
- TMA16 (translation machinery associated 16 homolog)
- TMEM242 (transmembrane protein 242)
- TNFSF14 (TNF superfamily member 14)
- TSPAN13 (tetraspanin 13)
- WASF3 (WASP family member 3)
- WDR62 (WD repeat domain 62)
- YY2 (YY2 transcription factor)
- ZBTB22 (zinc finger and BTB domain containing 22)
- ZMAT5 (zinc finger matrin-type 5)
- ZNF10 (zinc finger protein 10)
- ZNF276 (zinc finger protein 276)
- ZNF345 (zinc finger protein 345)
- ZNF426 (zinc finger protein 426)
- ZNF480 (zinc finger protein 480)
